# A549_GSK J1_10nM_24h

Organism: Homo sapiens
Source: Harmonizome dataset Sci-Plex Drug Perturbation Signatures
Set type: drug perturbation
Association: gene-drug perturbation associations by differential expression of gene following drug perturbation
Measurement: gene expression by RNA-seq

GSK J1 10nM perturbation in A549 cell line at 24h timepoint (Sci-Plex)

Increased expression (500):
KRT8, FTL, GAPDH, KRT18, KRT81, ALDH3A1, HSP90AA1, AKR1C3, AKR1C2, ALDH1A1, UBL4A, SPTBN1, AKR1B10, TPI1, FLNA, RPLP1, AKR1C1, GPX2, PHGDH, SMIM44, PKM, TOP2A, CEP350, HSP90AB1, DDX56,
ZFHX3, SLC7A5, SSH2, FAM13A, ABCC1, PRKDC, MUSK, RNF38, THADA, NCAPD2, ACTG1, LMAN2, TPR, BMPR2, HSP90B1, ARHGAP35, PLEC, PCYOX1, GSK3B, RPL23, FN1, PCNX2, FLNB, SNRPB, ATP2B1,
MKI67, BRCA1, GSPT1, ACTN4, RACK1, ECPAS, TRAM1, HDLBP, YWHAB, HNRNPUL1, TLN1, DYNC1H1, RBM47, NFIB, KPNB1, FADS2, TUBA1B, ALMS1, RPS19, CCDC88A, DCTN4, EGFR, CALM1, SDC1, UBB,
AHNAK2, EIF3B, B4GALT5, RPL38, TRIM28, LONP2, COX7A2, UBE3C, BCAP31, PUF60, KIF3C, ACACA, AKAP13, DNAJC5, TMSB10, RPL30, ASXL2, COPA, EVA1C, PIBF1, ADIPOR2, BPTF, ASH1L, COX8A, UBC,
TOP1, ACLY, TP53, CCT3, TUBB, HSF1, DFFA, CD44, PHLPP1, RPL37, CFAP44, AFTPH, CBX5, ILF3, EPHX1, GPRC5A, VGLL4, TM9SF3, ZC3H14, S100A4, CHCHD2, HECW1, MPG, GNB5, CHN1,
NEDD8, MARCHF6, CAPNS1, NAP1L1, MOSMO, ARRB1, DNM1L, CAVIN1, BCAS1, GNPDA1, FKBP4, USP33, DHX15, NCKAP1, RANBP2, ANKRD28, PRP4K, FEZ2, SMC4, CLSTN1, RPS17, PRKRIP1, ARID1A, MAP1B, CD99L2,
KHSRP, BTN3A3, TPM3, MRPS18B, RHOBTB1, RPS3, RBM25, HIPK3, PAK4, HMGA1, H1-10, ZBTB20, SMAD3, PNPT1, PPFIA1, SPRED2, BLTP3B, ZC3H13, SLC7A11, NLN, KIF11, MVD, AGFG1, MARCKS, UBTF,
TMPO, IGFBP4, RNFT2, WASF2, MFSD12, PBX3, GSR, STK38, NSMCE2, ANP32A, MAP7, SF3B2, LDHB, VPS72, EVI5, CEP170, GNAS, NAMPT, RPS6KA3, DKK1, SLC38A1, RPL34, FBXW4, MYO19, MGAT5,
UBAP2, UBR3, HSPH1, NASP, EIF4G1, MGST1, RPL27A, RPS12, AURKAIP1, CENPO, ARID1B, NCAPG, ROCK2, ARPC5, RPL18, EREG, SMYD4, DNM1, PAWR, DYNC1LI2, TAF2, TNPO3, ZBTB38, SLC1A5, TAF3,
FAM13B, GPS2, NUDCD1, CSNK2A2, CALM2, MRPS5, HEATR1, ARCN1, DOCK10, KIF21A, RPN2, EDEM3, RNF121, SGO2, PRR11, ANXA4, RNF103-CHMP3, NETO2, LRP8, DDX54, BFAR, TP63, UGDH, PANK3, SPIRE1,
UQCRC1, LRBA, KDELR1, POLA2, MIA2, NEMF, DNAJC3, VPS45, NOP56, KRT19, AHCY, ELF2, PPP2R5E, GOLGA4, SPAG7, HUWE1, DLG5, MAGED1, DNAJA1, SMOX, STARD7, PA2G4, SNX13, KANSL3, AIFM1,
SFXN5, AATF, MGLL, PRTG, FBXL5, DTYMK, DCTN1, DTX2, NEIL3, POLR2D, GLI2, KMT2A, UCHL1, CCDC138, DSPP, VPS13B, SLC25A43, PLK1, PLOD2, SOS2, RBBP5, IQGAP2, TMPRSS4, MTDH, PTK2,
COG4, HADHA, PRELID1, CTNNB1, RPSA, BAZ1B, GALNT10, PLCH1, ZNF75A, MDH2, GRIN2D, FTH1, GPD2, ZC3H4, MTHFD1, GEMIN4, DCAF6, TMC7, STXBP5, RABL6, SNX24, DIAPH3, TM4SF20, WNK1, SNRPA,
NDUFS8, PARK7, SNRPD2, RHOG, MCCC1, ACSL3, ANLN, CEMIP2, COX4I1, HORMAD1, SQLE, HIF1AN, GNA13, TPX2, CAPZA1, ZNF212, WDR75, SLC52A2, DRC4, ZFC3H1, ATRAID, LRRFIP1, KLHL20, MAP2K1, RTN4,
OGT, UBQLN1, MAP2K6, CEBPZ, BASP1, MORC4, DHX8, SMARCB1, ASXL1, NRIP1, COASY, CIP2A, EEF2K, GAPVD1, CASK, PLEKHM2, ATP2A2, CNTRL, DDX17, HSPA8, GANAB, AVEN, CDC42EP4, COLGALT1, FKBP8,
EMC10, GARNL3, CDC27, TASP1, ECE1, MPRIP, AFAP1, AK1, PROCR, XXYLT1, DARS1, ATXN7L1, CNN3, CSTPP1, SUPT6H, DIS3L, GLG1, ADAR, BUD23, LTN1, EEF1A1, DCBLD2, SDHB, NUCB1, AMOTL1,
TRAP1, ACAD10, RPL27, SLC39A6, MRTFA, HMMR, SMC1A, YARS1, GLE1, KLHL18, DPY19L3, LRRC23, PTPRG, ADAM15, MBD4, SRRM1, MED23, AP2M1, SWAP70, LIMS1, SNF8, TMEM54, FBXO28, TMEM168, PNKP,
UBR2, PLCE1, COBL, KPNA6, PTGES3, TIMP1, VAC14, EIF3H, SPINT2, HSPA1A, ARRB2, CLASP2, EP400, CDC42, ASPM, DPY19L1, WDR35, PIF1, SLC35F6, PBX1, COPS6, SLC2A1, GTF3C1, SRGN, AGAP3,
ZBTB7A, LIN28B, XRN2, RAN, POLR2L, STRBP, PDE8B, GRB2, GRINA, TNFAIP8, EIF4E, LIN54, WDR4, RPL39, SDSL, SS18L1, SATB2, STAG2, SLC30A6, AHCTF1, CCDC137, PPP2R1A, PCYT1A, ITGB4, SEC63,
ENO1, COA3, STAT1, DDRGK1, UBA1, NLRP2B, CANT1, COPB2, VHL, UTP6, KIF2A, NME1, TMEM135, NR2F6, GALNT18, METTL8, TTC17, ZNF236, PRPF31, MRPL45, TFB2M, CEP164, UQCRQ, MMGT1, RBMS2

Decreased expression (500):
EHBP1, THSD7A, ARHGAP26, PDE4D, GPCPD1, MTUS1, TPM4, CYP24A1, ABCC3, HIP1, GPATCH8, BCAS3, CNTNAP3B, LPGAT1, KANK1, FNDC3B, WWOX, TNS3, TRAPPC9, FBXL20, CACNA1D, BMPR1B, PTPRM, CAMK1D, IGF2BP3,
ABCC4, TTC28, PTPRJ, AOPEP, PCDH9, VMP1, ATE1, LGR4, SYNE2, UBE2E2, GMDS, TFPI, PDE8A, PRKCA, ARL15, MLXIP, THSD4, OPHN1, NCOA3, NEDD4, BIRC6, SQSTM1, AKT3, KANSL1, AUTS2,
FHIT, ERC2, SEMA3C, MCU, APP, SYT1, GRAMD1B, WWTR1, DOCK5, EXT1, FAM107B, LRMDA, SPAG9, CEACAM6, ENSA, FRMD3, ABI2, MACROD2, TNRC18, MUC5B, RBPMS, SHANK2, PDE3A, ZNF609, PAPPA,
MAPKAP1, EXOC6B, RORA, MAML3, MON2, HIF1A, SIPA1L3, DAPK1, SRPK2, ALCAM, SLC35F3, JMJD1C, MED13L, HECTD1, PON2, CRK, NF1, GDNF, LDLR, AGAP1, FMNL2, LAMA5, SLC22A3, KDM5B, IARS1,
ZNF638, SMG6, AKAP12, SLC23A1, ZFAND3, EP300, NRG1, FNDC3A, NTN4, MAP2K4, LARP4, USP3, ITGB5, CLDN2, PRKCSH, CAMSAP2, ANKRD17, PHACTR4, YAP1, PSD3, ATXN2, MYO1D, SERINC5, VPS13C, APTX,
AHI1, CYB5B, DIS3L2, MLPH, PDE7B, PLPP1, SRGAP1, EPS8, TMEM65, PSME4, WWC3, CLIP4, ZNF346, JUP, UBXN4, SDCCAG8, PDLIM5, AGR2, MLLT10, TANC2, NCOA2, TNRC6A, LMNA, UBE2K, PCDHB16,
NR1D2, PPP6R2, PCCA, PLA2G4A, NAA25, HIPK2, PHACTR2, ITGA3, LMBR1, ANAPC5, STK24, ASAP1, TACC2, CAMKMT, PER2, DNM2, NFAT5, GPHN, MED13, PAFAH1B1, TBC1D5, TAOK3, LSM14A, RB1CC1, OGA,
SHLD2, ZNF652, NQO1, PPP3CA, HSD17B14, PAQR5, IGSF1, RAD51B, ATAD2B, ARHGAP5, TAX1BP1, CHPT1, UBE2G1, LGALS12, TXNRD1, PHC3, BAIAP2L1, CDK13, PTGR1, CTSD, LRP6, SYAP1, TAF15, POC1B, FCGBP,
FGG, DNAH14, OPA3, CNNM1, SYNE1, GRAMD1A, METAP2, PYGB, TNFRSF10B, SMARCC1, INPP4B, RSF1, AKAP11, NRP1, CLINT1, STAT2, SLC2A3, CCDC91, SBF2, GIPC1, KIAA1549, FNBP4, SCARB1, PTER, R3HDM2,
PLEKHA1, PPARG, COG5, PICALM, THRB, ZCCHC7, RNF19A, TBL1X, ACTN1, PPP4R3A, RPS6, NR6A1, SCAF11, PDK4, TXNDC12, ARFGEF1, URI1, CNKSR3, OSBPL10, CST1, RPS8, FAM168B, MTFR1, TMEM156, SCD,
PM20D1, DAND5, LPP, FBXO11, PNISR, ARHGAP18, IGF1R, INVS, OLA1, TRPM7, H2AZ2, NAT8, CLIP2, SOS1, GNB1, PPIB, EZR, VCL, SUGP2, ZNF106, INSR, IP6K2, ZNF148, TANC1, PUM1,
PHIP, USP25, LRPPRC, DUSP4, HELZ, SH3RF1, ARID4B, KCMF1, CHD1L, TSC22D1, DLGAP4, MEGF9, PPM1D, USP36, PLEKHB2, RFX2, TSPAN14, LRCH3, XRCC5, USP9X, ABL2, PCED1B, ATRN, USP48, AP2B1,
MAPK8, PKN1, KANTR, PLD3, SYNRG, LRCH1, EEF1D, CAPZB, MTCL1, ACBD3, CPNE8, NOLC1, EVL, NUDCD3, PDIA5, PALLD, P4HB, PTPN3, ARHGAP1, CYSTM1, HOMER2, SH3D19, NUMB, GOLGB1, WAC,
PATJ, TRAF3, TUBA1C, RALGAPA2, CCDC146, RBBP4, TENT4B, TM4SF1, VPS53, REEP5, RRAS2, MIPOL1, MAP3K7, GDF15, CUL5, DOCK4, KCTD20, NFX1, GSE1, ELOF1, ANXA7, CDHR3, BTAF1, TEAD1, PARD3B,
EGLN1, IMMT, KDM3B, NEK7, MPP3, MTCH2, WIPI1, MAST4, GORASP2, CEP112, BCL2L1, FRMD5, DIAPH2, ELOB, GTF3C2, AGO3, LUC7L, DOCK1, TMEM39A, RSBN1L, ALDH2, L2HGDH, DHX36, ZNF644, SUCLG2,
RASSF3, REV1, RIC8B, LARGE1, CNTN1, N4BP2, TLE5, EXOC4, RIN2, BLVRB, PLAUR, PLEKHA7, LASP1, PTPRK, INPP5B, TRIO, ABLIM1, ARID2, ARHGEF28, MCTP1, NRDE2, BOD1L1, KMT2E, UVRAG, PLEKHA5,
PRPF8, ATP1B3, CENPP, LRRK1, GOLPH3L, SLC22A23, UBN2, MAGI3, SMAD2, RPS5, PUM2, MYO5C, FOXK2, SNTB2, GPR107, IGBP1, OSGIN2, PTBP3, ARHGAP11B, RAB6A, ASAP2, BABAM2, RNF138, FAF1, FANCI,
KCNK1, NBEAL1, ZNF292, TNPO1, TOM1L2, CHORDC1, FAM193A, NCOA7, N4BP2L2, DNMBP, PPP2R3C, PITPNM2, DTNB, HDAC8, LPCAT3, RAPH1, TSC22D2, RPL23A, CNOT4, TMX4, EXOC6, SIRT1, DIAPH1, PRKD2, RNF115,
NOL10, ZMYM2, RIOK3, PRICKLE2, EEIG1, KIAA0319L, PTOV1, BRD10, RICTOR, GLIS3, TYK2, CD55, CYRIB, SMOC1, POFUT3, HEATR5B, EML4, B4GALT1, UBR1, HEATR5A, ACVR1, HAVCR1, USP14, KLHDC10, RHOT1,
INO80E, SHLD1, LINGO2, LPAR1, UBE2H, DENND4C, MASTL, LRP11, LRRFIP2, USP15, RPL13A, ATXN1, SMG7, ZNF331, FUS, SREK1, IGFBP3, COL4A5, ARHGAP12, FKBP10, XPO1, TAOK1, BBX, KMT2C, TCF25
